AD-55-WK61_10uM
Homo sapiens, Harmonizome dataset NIBR DRUG-seq U2OS MoA Box Gene Expression Profiles

Dose=10uM, N-(4-(tert-Butyl)phenyl)-4-(pyridin-4-ylmethyl)isoquinolin-1-amine, RAF Inhibitor targeting BRAF, RAF1 (Novartis, 10090393)

Link: https://pubchem.ncbi.nlm.nih.gov/compound/10090393
Set type: drug perturbation
Association: gene-drug perturbation associations by differential expression of gene following drug perturbation
Measurement: gene expression by RNA-seq

Increased expression (28):
MT2A MT1E TPSG1 CCL4L2 GLRX IL18 PHGDH CASP4 RPL26 RPL22L1 TPST1 ST7L SLC1A5 ZNF484 CEACAM19 RPL37 SH3KBP1 RPL38 CXADR CWF19L1 ATF7IP2 THBS3 KLHL11 QRFPR CEBPB
HYPK PFDN2 PISD

Decreased expression (683):
MRPL40, CCDC80, NNMT, MAGED1, PIMREG, C1orf53, TTL, CDC34, WNT11, HEXIM1, MRPL43, CPA4, SREBF1, SAP130, CD70, C1orf198, GSTK1, SNAP47, JPT1, CYSTM1, FOSL2, IDH3G, HDAC1, CLPTM1L, UBE2D2,
P3H4, SDHA, NT5C2, PGAM5, BRD9, SYNJ2BP-COX16, FSTL1, BZW2, ZNFX1, ANP32A, SMUG1, NCAPH2, BCKDK, FZD2, UCP2, CRABP2, HSD17B4, PBRM1, GRINA, KRT17, CKAP5, KCTD2, KLHDC3, TMED1, ARHGDIA,
SLC19A1, RHOB, ELFN1, MAP3K4, GSK3B, TGFB1, AKT2, TMEM109, BIK, MATR3, SERTAD1, MED25, RAB34, NECAP2, BSG, CLIC4, SAMD11, SMIM29, ALKBH5, RRM2, CDC42EP4, TOMM34, TPM4, KIAA0232, HEBP2,
PRPSAP1, AURKAIP1, SPSB3, CCAR2, DHRS2, PLCB3, ALDH1B1, SRPX, RHOT2, SPATA33, CLTA, PPP4R1, CASC3, APPBP2, DBN1, PTBP3, GPS2, FBH1, EP400, OSBPL10, EDN2, EIF3B, ANAPC7, R3HCC1, DUS2,
S100A2, CCT8, SUMF2, NTAN1, PSORS1C1, FGFR1, RRAD, CLSPN, JMJD7-PLA2G4B, TPI1, PFKM, TTLL12, RAB5IF, AMOTL1, REXO2, MAGEA8, HTRA2, UTP11, SIPA1, MPHOSPH9, DST, SUN2, MAP2K3, TUBB4B, VPS51,
GSN, ZNF185, HNRNPF, LUC7L2, C1QTNF12, BCL10, DDX23, CFL2, ISY1-RAB43, MMP2, RHBDD2, METAP2, BTBD10, SEC31A, KIFC1, PHLDA1, JMJD4, ANAPC13, ASCC1, ACTR5, PRKRIP1, CAV1, ID1, SUPT20H, GADD45B,
ESPL1, FBXO44, PNPLA2, COLEC12, IPO13, AK1, TIMP3, RAP2B, GET3, CXXC5, B4GALT3, PFDN1, PRR5L, TGM1, LAMP2, FAM32A, PPIL1, GMPPB, EPHB3, FAM120B, UQCC1, PRCP, GLCE, ALAD, PDS5A,
TNFAIP1, SNTA1, FOXF2, YWHAQ, SDF2L1, FAM120AOS, NAGA, TIMELESS, S100A13, B4GALNT4, DGAT1, PDHA1, COX7A2, TPD52L2, RNF167, SERTAD3, CAVIN1, DNAAF5, VMA21, SSC4D, B4GAT1, G3BP2, SLC25A21, UBFD1, SCAP,
PPP6R1, KLHDC8B, TMED9, CFDP1, CNPPD1, RFC5, ISOC2, NOC4L, MCM3, ERG28, VPS33A, TAOK1, BLMH, HCFC1R1, RNF145, CSRP2, PRMT2, L1CAM, ZMYND19, USP7, GMPR2, CDC23, SOCS1, BIRC5, UPF3A,
TMEM53, NCOA3, NAA15, EIF1AD, M6PR, SRRM5, CYCS, SENP2, COG4, KPTN, URGCP-MRPS24, PER3, COPZ1, YBX1, HAX1, DCUN1D2, SPRYD4, C8orf88, TUFM, INTS9, WBP1L, MLXIPL, GABARAP, MTCH1, TNS3,
LOC112694756, KIAA2013, HNRNPH2, BMP5, RNF10, LDHA, CDKN2C, NEIL2, DEPP1, CCDC22, SLC39A3, LAMTOR4, CKB, GLS2, YEATS2, RABGGTA, WDR54, MAF1, MCM5, CLDN4, EFNA1, NAIF1, AGPAT1, SNX21, NME4,
MRAS, GMPPA, SCO2, KPNA6, MISP, IRF2BP2, RBM3, MLF2, FAM168A, DERPC, TIMM10B, PSMD8, GCN1, MED12, SDR39U1, DTYMK, RNF8, RMDN3, PLCXD1, NUBP2, FRYL, TELO2, WRAP53, JUP, INF2,
MIEN1, HYOU1, PDXK, PEMT, CYB561A3, VPS35L, POLR2J3, C1orf35, SLC2A1, MLST8, TRIR, DECR2, EHMT1, SUPT16H, HAPLN1, PPIL2, LDLRAP1, EIF5AL1, GOLGA7, TYK2, NBPF15, PCNX1, TIMM22, SELENOO, EHD2,
EIF4G1, CREBBP, TAFA5, HPRT1, GPRC5A, DNAJB2, REEP4, CDK5RAP2, DCBLD1, RYBP, ARFGAP3, NDUFA9, SEMA3B, ATP6V1G1, TRIM32, TM2D3, SRGAP2, TEAD2, ARSI, SDSL, MAGEA12, KIAA0319L, SLC39A1, PPIE, PLPP6,
ASF1B, BRK1, MAB21L4, CALR, CENPX, EPS8L2, MYCBP2, DOK4, NFE2L1, WNT6, HDAC3, FARP1, ZDHHC18, SSNA1, CENPM, TMEM120A, RNF187, MED20, ALG1, NOMO1, SLC29A4, ATP6V1F, EXO5, SLC39A11, CLPB,
TUBA4A, VEZF1, RAD51, ASH2L, SPTAN1, CNOT10, TMEM214, PGRMC2, FANCE, HMGCL, CERCAM, PRMT5, GPAT4, PPP6C, LAMTOR5, TMSB4X, PLXNA3, NACC2, TTC17, CXCL14, C12orf57, EML4, CCL26, RCC2, CRIP2,
DTX2, GPRIN1, DEPDC1B, TRADD, YWHAZ, IRF2BPL, UBE2J2, PUF60, GINS1, HNRNPD, COX14, SLC25A32, COPS7A, ZNF7, SCAF4, SEC14L2, POGZ, RAB27A, ARL2BP, WDHD1, PRDX1, NAA40, KCTD10, GATC, SNRNP27,
VCL, MASTL, EDARADD, SYNPO, PPP4R3B, BMP4, VPS72, PSMD9, PTRHD1, EXOC3, PLEKHG2, UBE2L6, CTDSP1, DYSF, PPY, MORN2, KRT8, SLC48A1, CDK14, HDDC3, CTCF, MTFP1, TOR1AIP1, VPS35, ZPR1,
DHX57, RNF121, LAGE3, CHAF1A, FERMT2, ALDH9A1, NPPC, SLC27A5, CHEK2, TARBP2, TMEM37, SRSF3, DLST, TK1, KIF11, AFF4, ZXDA, MINDY4, P4HTM, SCX, PPP1CA, MRPS18A, GLYAT, HS6ST1, C19orf53,
NAGLU, RAB4B, TP53BP2, ZNF740, STRA6, SIVA1, DDAH2, TUBB, MEA1, CDC42, ARHGEF10, FBXO28, CA12, MVP, PHACTR4, BCKDHA, METRNL, RANBP9, ENC1, ENO3, PDSS1, PAFAH1B2, PPP4C, ATF6, TPMT,
FASTK, STRN, BEX3, DNM2, GNB2, RTN4R, CREB3L1, CARD10, RTF2, CDC42BPB, C19orf33, SS18L1, NUAK1, UBB, PPP2R2D, FXR1, STAM, FGF23, EXOC4, PEX16, PER1, CLSTN3, AP2A2, HSPBP1, PMVK,
VPS28, ARL6IP1, CYBC1, SMG5, SPACA6, ENO1, CDA, GATD1, CDCA8, NUDCD1, MEAF6, MRPL14, HLA-F, COA3, NOL4L, CHKB, TMEM177, ZCCHC17, NME7, LOXL4, PICALM, ASRGL1, CCZ1B, MYRF, CLASRP,
NCK2, CCND1, N4BP2L2, PIAS4, HNRNPAB, FAM110B, ALKBH3, ARL5A, MARK4, ALG3, CBX1, SLC6A6, KAT6A, PDHX, GPX1, FASTKD5, TIMM17A, FJX1, KDM3B, UBXN2B, NBDY, ZNF609, CIB2, ABCF1, P2RX4,
ALG12, TCP11L1, DVL2, ZNF3, NECTIN2, KDM5A, STIL, GATB, NKIRAS2, INHBA, HDAC6, PHPT1, SMARCB1, TADA3, PODNL1, INCENP, CCDC127, SCD, IFT22, ARHGAP19, TGFBI, SRXN1, SH3BP5, LCTL, COMMD8,
GNAZ, ANXA2, POLR3K, SLC25A11, CRYAB, DCPS, ARHGAP10, LSM1, CENPU, RECQL5, MKI67, UBE2Z, ARMC7, MEPCE, CDC6, DDX10, TSPAN6, MYDGF, PDPN, SEMA3F, IQSEC1, MRPS34, RPRD1B, CEP97, EDC3,
IFT46, SART3, SRR, RRAGD, SRSF9, MIA3, SFR1, GLTP, CNBD2, DNAJC15, CSDE1, TWNK, SLC39A14, ARMH3, AGO1, SURF4, FES, TPST2, APBA3, CCDC74B, RPTOR, NR6A1, IGFBP5, WRNIP1, CAPZA1,
RPL10L, TRAPPC6A, AP2M1, TRAPPC2L, PEX13, POLR2A, KDM1A, LINC02762, PPP1R13B, DIP2B, BRSK1, PLOD1, PSME1, NECAB3, CLCN3, MYH9, DMAC2, PMM1, ST13, ZSWIM7, AKR7A2, HERPUD2, SLC44A2, YPEL5, BRICD5,
KLK6, NELFCD, MZT1, SSRP1, PYGB, ZNHIT6, PDIA3, AKAP11
